C12ORF75
Homo sapiens, Enrichr library LINCS L1000 CRISPR KO Consensus Sigs

Set type: genes differentially expressed after knockdown, knockout, mutation or overexpression of the named gene
Resource: https://maayanlab.cloud/sigcom-lincs/#/Download

Up-regulated or higher (247):
ACE2, ACOT7, ACP5, ACTA2, ACTG2, ADAM10, ADH1B, ADO, AIM2, AK4, ALDH1A2, ALDH5A1, ALOX5AP, AMIGO2, ANK2, AOC1, AP2B1, APOBEC3G, ARPC5, ASNS, ASS1, ATF3, ATP6V1E1, ATXN1, AZIN1,
B3GNT2, BAMBI, BEX1, BEX3, BIRC3, BPGM, BPHL, BTK, C1QBP, CALB1, CAPRIN1, CCL4, CCL5, CCNA2, CCNB1IP1, CCR7, CD248, CD52, CD69, CD8A, CDC42EP3, CEACAM1, CEMIP, CHAC1, CHIC2,
CHMP5, CLDND1, CLEC2D, COG7, COPA, CPM, CST7, CYB5A, CYB5R4, CYP4B1, DAAM1, DAZAP2, DCN, DEFB1, DENND1B, DEPP1, DIPK1A, DPYD, EAF2, EFHD1, EGFL6, EGR2, EIF3M, ELF5, EMC2,
ENPP2, ESRP1, EXOC5, FABP7, FAIM, FAM3C, FBLN1, FBXO9, FKBP1B, FMO2, FOLR1, FXYD3, FZD5, GABARAPL2, GABRP, GCH1, GIMAP4, GPC3, GPR18, GPR183, GPR65, GZMA, HIKESHI, HNMT, HOPX,
HPGD, HPGDS, ID4, IDH1, IDO1, IFI16, IFI27, IFI35, IFI44, IFI44L, IFI6, IFIH1, IFIT1, IFIT3, IFIT5, IFNGR1, IL10RB, IL2RG, IL7R, INPP5F, ISG15, ITGA4, JPT1, KIFAP3, KLK6,
KMO, KYNU, LAMP3, LAPTM4B, LBH, LIMA1, LMO4, LPXN, LRRC15, LRRN3, LTBP1, MAFF, MAGT1, MARCKS, MDH1, MICAL2, MME, MMP12, MNAT1, MOSPD1, MRPS16, MRPS18A, MRS2, MSMO1, NAV3,
NBR1, NCOA3, NEDD9, NEK7, NRBF2, NT5E, NXT2, OAS1, OAS2, OAT, OFD1, PADI3, PALLD, PCOLCE2, PDCD10, PDHX, PEG10, PEG3, PHLDA1, PIP5K1B, PJA1, PLAC8, PLGRKT, PLPP3, PODXL,
PRDX4, PSG5, PSMA6, PSMD10, PTGER4, PTPN22, RAB33A, RAB38, RAB9A, RAD1, RANBP1, RANBP9, RBKS, RCAN1, RECK, RGCC, RHOH, RIOK3, RNF128, RNF14, RNF167, RRAGA, RSAD2, RTP4, SAMD9,
SAR1B, SELL, SERPINB2, SERPINH1, SGPP1, SLAMF7, SLC16A1, SLC25A46, SNAI2, SNAP25, SNAPC3, SPINK1, SPINT2, SPRED2, SRC, SRPX2, STAT4, STEAP1, STK17A, STOM, SUCLG1, TAOK3, TDRD7, TIMP3, TOX,
TOX3, TP53I3, TRIB2, TSPAN6, TSPAN8, TUBB2A, UCHL1, UGP2, UPP1, USP18, VCL, VDR, VPS45, VSNL1, WASHC4, WFDC1, XCL1, XPO7, YIPF5, YIPF6, YWHAH, ZNF410

Down-regulated or lower (245):
SLC38A1, CFTR, SSBP2, CSF3R, SPHK1, PMP22, TACSTD2, DNAJA3, GUSB, HS2ST1, TIMP1, JUP, CCDC92, METRN, C3, ZBTB18, CCNL2, EFHD2, ECE1, TNIK, EEF1D, DSE, ITPRID2, DLX2, KLHL21,
NINJ1, HSPG2, SYNM, STAP2, LEPR, FN1, PNN, OLIG2, HERPUD1, NRCAM, LDOC1, CXCL14, RAP1GAP, NSMF, SCD5, LRP8, SACS, GRWD1, SCUBE2, OPHN1, LSM5, HBB, P4HB, MACROD1, FADS2,
MT1HL1, SLC29A1, TGFB1I1, SLTM, RPS4Y1, GCLM, HLA-DQB1, SGK1, ALDH2, GNAS, ZHX2, PRDX2, CD163, LCN2, LRIG1, ZBTB17, GAA, SLC19A1, EIF4G1, WDFY3, TGFBI, ALDH1A1, CYTL1, MAMLD1, MT1H,
NNMT, MYH11, ZNF512B, NOTCH2, MMP9, EML3, ADCY9, DMXL2, DHCR7, PLXND1, ABCC5, CSK, DES, SNRNP70, TECR, NKTR, PLK2, MAFB, PLAAT1, MBD2, SFN, LONP2, CYTH1, KRT6B, IL6ST,
ZNF423, PHF20, NPTX2, LIMCH1, CDK11A, PTGS2, PCDH9, CXCL8, GTPBP3, STK32B, LRP4, SRRM2, PTP4A2, CYP1A2, MCUB, EXOSC10, TPSAB1, UCP2, ATP5F1D, SPOCK1, FTH1, AKR7A2, MKNK2, ESR1, INSR,
HSPB1, SLC35D1, HLA-G, MLST8, TBC1D9B, KRT17, MAP7, CA12, ELANE, RAB40B, FBN2, PIEZO1, LTBP3, SLC75A1, SCAF4, CHI3L1, GPX3, PCP4, FAM110B, WSB1, MAP7D1, TAC1, PGGHG, ZBTB20, TSEN34,
SREK1, DVL1, MZT2A, TCF7, LRFN4, CFP, MAN2A2, SRGN, MAN2C1, OSBPL10, S100A8, RAP1GAP2, YTHDF1, HHEX, ZNF721, EFNA1, JADE1, S100A9, MT2A, MT1E, HYI, CD320, NOTCH2NLA, VCAM1, THAP11,
KAZN, CRIP2, TGFB1, CHST15, GRB14, CAMP, FPR1, OLFM4, HLA-C, BANP, EMP3, AKR1B10, FBXO11, TNC, NPY1R, NUDC, HSPA1A, LTF, PTPRE, LYZ, HLA-DPB1, RABEP2, DNM1, AXL, GSS,
SPRR1B, DGKD, ABCC1, SH3BGRL, CSGALNACT1, LIPG, CCP110, ARPP19, CPB1, KRT6A, EEF1A2, MGP, PLXNB1, RFC5, CHPT1, WTAP, SOX9, MT1X, GRIA2, KIF18B, SERPINA1, MGRN1, PKP4, HAUS3, ORC6,
ATP13A1, TCN1, CFD, MBOAT7, MAZ, AKAP8, HMOX1, PRKCSH, PPP3CA, REPIN1, SLC4A2, RNASE2, SAP30, SLC20A1, GOLGA8A, BGN, TCTN2, IL11, SORBS3, TPD52
